# CPC019 PC3 6H-BRD-K71303366-10.0

Organism: Homo sapiens
Source: Enrichr library LINCS L1000 Chem Pert
Set type: genes differentially expressed after treatment with a drug or compound
Resource: https://clue.io/

Up-regulated or higher (32):
- ADAP1 (ArfGAP with dual PH domains 1)
- AFF1 (ALF transcription elongation factor 1)
- ALDH7A1 (aldehyde dehydrogenase 7 family member A1)
- ATF1 (activating transcription factor 1)
- CA4 (carbonic anhydrase 4)
- CHML (CHM like Rab escort protein)
- CLEC4A (C-type lectin domain family 4 member A)
- CPOX (coproporphyrinogen oxidase)
- DCAF11 (DDB1 and CUL4 associated factor 11)
- EHD4 (EH domain containing 4)
- ELK4 (ETS transcription factor ELK4)
- EPS8L2 (EPS8 signaling adaptor L2)
- HDAC6 (histone deacetylase 6)
- HEMK1 (HemK methyltransferase 1, mitochondrial release factors N(5)-glutamine)
- HNRNPH3 (heterogeneous nuclear ribonucleoprotein H3)
- ICA1 (islet cell autoantigen 1)
- IGHM (immunoglobulin heavy constant mu)
- IGHMBP2 (immunoglobulin mu DNA binding protein 2)
- KLHL26 (kelch like family member 26)
- LRPAP1 (LDL receptor related protein associated protein 1)
- NOTCH1 (notch receptor 1)
- NPEPL1 (aminopeptidase like 1)
- PPCDC (phosphopantothenoylcysteine decarboxylase)
- PTK2B (protein tyrosine kinase 2 beta)
- PTPRC (protein tyrosine phosphatase receptor type C)
- REEP4 (receptor accessory protein 4)
- RPA1 (replication protein A1)
- RREB1 (ras responsive element binding protein 1)
- TCP11L1 (t-complex 11 like 1)
- TMEM161A (transmembrane protein 161A)
- WNT7A (Wnt family member 7A)
- WSB2 (WD repeat and SOCS box containing 2)

Down-regulated or lower (8):
BBS4, CDKL5, DENND3, FN1, KCNK7, MELK, OXCT1, RNF34
